# Smarcb1 Super-Enhancers Govern Hesc GSE128351 1

Organism: Homo sapiens
Source: Enrichr library RNAseq Automatic GEO Signatures Human
Set type: genes differentially expressed between conditions of a GEO RNA-seq study

Up-regulated or higher (250):
ARID2, SCUBE3, THRB, GUCY1A1, AHNAK, DERA, SHC2, WDR54, CLDN4, GOLGA8A, BBS2, RAB5B, TRPV4, PNRC1, UBE2H, TMED10P2, FBXW8, ZNF503, FGFR3, TRIOBP, KDM5B, SLC44A2, TMUB2, CYB5D2, SLC8A1,
NOG, NRXN1, SOX21, AGO4, ZNF329, ZFAND3, ATP9A, CITED2, TNFRSF19, GAB2, SLITRK2, STAP2, SH3BP5, ZNF432, CEMIP2, ZNF610, NUMA1, RARB, S100A11, KLF5, TMEM101, ARID1A, SLC35D2, SYT7, DDI2,
IKZF2, ZNF514, MCOLN3, EZH1, ECHDC2, ATP6V1B1, FUT8, EXOC4, TGIF2, SERAC1, ALDH6A1, KCNJ13, CCNG2, TJP3, LY6E, MYO15B, ERP27, TNS3, RHOU, PCMTD2, TCTN2, ARSD, FRS2, TMEM132C, ARB2A,
TRIM68, TXNIP, DSP, ATP2B1, WHRN, TBC1D5, CHD3, OR7E101P, EGLN1, SCARA3, OFD1, RP11-1415C14.3, PTGR3, NEK9, NPNT, KLHL15, SATB1, BNIP3L, ARID3A, CUL7, GRHL2, TCP11L2, MXRA8, DLL1, KATNAL2,
ZNF433, NBAS, HIP1R, UBE3B, RASGEF1B, CDK5RAP3, PBX2, BTG1, TCEA2, KIFAP3, IFT172, KNTC1, GAS1, HIPK1, NYNRIN, NEBL, RXRA, MAGI3, AMOTL2, TEF, PI4KA, HAPLN1, FBRS, HBP1, MED13L,
ARHGAP10, LMNTD2, WLS, DGAT2, FEZ1, SELENOP, ID4, YPEL2, COL9A2, MGAT3, SMTNL2, DYNLL2, RIOK3, IFT140, EFS, H1-0, FLRT3, JCAD, MUC15, LEF1, CALCOCO1, GAA, DYNC2H1, MYO5B, DAZAP2,
ZNF354C, CAPN2, TSC22D1, OPHN1, PAQR6, PLCH1, NEDD9, PTPRF, PCM1, COPG2, ZMYM3, ERV3-1, STAT2, ZNF395, ZC3H12C, TMEM54, CHMP2A, DMD, XKR7, EIF3L, TARBP1, ZNF185, BOC, TNRC18, MYO6,
BKGD, DNAAF9, BNIPL, IRX2, SHOC2, SALL4, DNMBP, TANC2, SESN3, NRXN3, LAMB1, PPFIA4, WSCD2, FLOT2, STOM, PLEKHB1, ANK3, FBXL20, SH3GLB2, DGKI, EEF1G, LRP2, PALM, DMXL2, SAT1,
RNF170, TRIM45, ZNF880, TOX3, RNF43, ADAMTS2, KLF8, PI4KAP2, BMP7, TNKS, RTL1, NFATC4, SYDE2, PLEKHG4B, MSI2, PLCL2, EFNB2, BNIP3, EMID1, PKDCC, FST, CD99, SLC25A37, PFDN5, WDR19,
IGFBP5, AP000769.1, PDCD4, RBBP8NL, SAMTOR, PDE3A, TMTC2, GRHL3, FBN3, CCDC152, TMPRSS13, C1orf21, EPHB3, RNF38, LDHA, STON1, KLF11, TOX, SPG11, HPN, FIGN, SLC16A3, ZNF229, SEMA6D, KLHL9

Down-regulated or lower (250):
FAM111B, RIOX2, SHLD2, OLFM1, HM13, WARS1, SHC3, KITLG, PRNP, ITGA6, TFPI2, MAFG, C1S, SLC46A1, CYYR1, CORO2A, EBP, PHACTR2, ZMAT4, STK17A, BRI3BP, DHCR24, ITPR2, CAV1, LRAT,
SCARB1, CCDC141, DBF4, PSEN2, TNIK, AC104131.1, ELK3, NAAA, THY1, SLC39A14, OCIAD2, MFSD2A, ADD2, N4BP3, ETV1, VAV3, DCAF12L1, ZNF813, FOXL2NB, RND3, TMEM131L, BAZ1A, GLS, CIB1, SHMT2,
GNG4, DUSP5, PLAT, CALD1, APOC1, CDR2, CSRP1, FGF13, SLC20A1, RAB17, SCARF2, CARD11, ABCB6, CD320, ELAVL2, LPAR3, ITM2A, SAPCD2, NQO2, PIEZO2, SHC1, AC012512.1, CABYR, USP45, SEMG1,
PLPPR5, ZNF714, PLA2G3, DDIAS, GCNT4, VCL, FGFBP3, ARHGAP23, HSD17B12, PDIA4, KLHL4, ST8SIA3, AC027612.4, GXYLT2, TBC1D4, OR52A1, TUBA4A, IL6R, TBC1D7, STX2, GRIN2B, EOGT, SLC39A8, NFE2L1, INSIG1,
LDLR, STEAP2, SLC7A6, DNAJB5, SLC38A2, LEFTY1, NOC3L, INHBE, ADCY9, GABRA1, CAV2, PKIB, GMNN, JPH1, P2RY1, PLSCR1, TUBB2B, SLC7A1, ALDH1L2, JAKMIP2, ADAMTS15, CLC, LIMD2, SCD, DSE,
GDA, CYB5A, RFLNB, H2AZ1, CARS1, PEX5L, LRRC20, ACSL6, AK4, NUDCD1, TUBB3, OR2A9P, PYCR2, TNFRSF10A, RASA3, ANTXR1, LPL, UQCRQ, ACTG2, SELENOI, SLC6A6, SERPINE1, TRIB3, TSEN15, SLC1A5,
RASL11B, EPHA1, ATP6V0A2, SPRY4, LIPA, RP11-168P6.2, FKBP14, PSMA7, AKR1B1, BMAL2, LRFN2, SH2B3, STAMBPL1, BICDL1, WDR62, NETO1, TEK, NOMO1, ARSJ, TMEM63A, PSAT1, GFOD1, GAL, STOX2, ENTREP1,
NUDT15, ZNF204P, COL6A3, LCK, ACSL3, METTL8, UCHL1, SLC38A5, ACSL4, KATNB1, PCK2, ZNF195, KIF1A, MARS2, PLAU, ERVMER34-1, BAG2, BEX5, DSEL, HECW1, CHORDC1, KCNK5, ZNF101, KCND2, ADCY5,
SUCLA2, SYT2, CDC42EP2, FAM171B, FAM110C, KLHDC7A, FGFR4, PALD1, AASS, NCOA7, AMMECR1, HYCC1, PRICKLE1, STEAP1B, ADAMTS20, STAC, HMGCR, DHCR7, CYP51A1, GRIA4, RRM2B, CHGA, TAGLN, AKAP5, ABTB3,
NR5A2, LZTS1, NPC1, KBTBD8, IQGAP2, PPP1R16B, ZNF483, SLC1A3, GFPT2, RGS17, KLHL7, RP11-114H24.2, TXNDC5, SQLE, GRB10, SLC3A2, PDZD8, SPATA13, SLIT2, IL27RA, C1orf94, SHROOM4, RP3-403A15.5, NEB, VSNL1

Study: GSE128351
